# CPC007 VCAP 24H-ncgc00012272-02-10.0

Organism: Homo sapiens
Source: Enrichr library LINCS L1000 Chem Pert
Set type: genes differentially expressed after treatment with a drug or compound
Resource: https://clue.io/

Up-regulated or higher (26):
ADAMTS7, AKR1C1, ARAP3, B4GALT7, CHMP6, COBLL1, DTNB, EGFR, FKBP4, FOLH1, GUCY1A2, H2AC6, HHLA1, HLA-DMA, IL1B, LINC01565, MRPL19, NPEPL1, NPM1, NRG1, PIP4K2B, PRKACA, PSMG1, RBM15B, REEP4,
SYNRG

Down-regulated or lower (8):
- ARHGAP35 (Rho GTPase activating protein 35)
- CCNA2 (cyclin A2)
- DCTN5 (dynactin subunit 5)
- ETV2 (ETS variant transcription factor 2)
- FUBP1 (far upstream element binding protein 1)
- ING1 (inhibitor of growth family member 1)
- NEUROG3 (neurogenin 3)
- TM4SF1 (transmembrane 4 L six family member 1)
